Organism: Homo sapiens
Source: Harmonizome dataset Tahoe Therapeutics Tahoe 100M Perturbation Atlas
Set type: drug perturbation
Association: gene-drug perturbation associations by differential expression of gene following drug perturbation
Measurement: gene expression by RNA-seq

Increased expression (100):
LMO7, AHNAK, FAT1, BCL2L1, STK24, SLC2A1, ANXA11, MYH9, WWC1, POTEF, ARHGAP23, SERPINA1, NIBAN2, FTH1, ITPR3, RHPN2, CLIC5, TJP2, ASAP2, RPL3, TGFA, B4GALT5, SEPTIN9, ARHGAP42, PLK2,
PLEC, NTN4, PPL, KIAA0232, ST3GAL1, ST14, UTRN, SLC12A2, DSPP, ROCK2, FOXO1, ITGB4, MSN, ITGA3, EPS8L1, ABCG1, CLMN, PRSS22, BCL9L, PHLPP2, C1D, TMEM45B, HSD17B2, SORL1, FLNB,
AGRN, HIVEP2, PDZD8, PPARG, TNS3, TNS4, CAB39, MYO5B, LRCH1, SPRED2, TIPARP, NFE2L1, SULT2B1, MYEOV, YPEL2, DNM2, LRP8, EIF4B, GSE1, SMAD3, ITPRID2, RNF43, NCOR2, CTTNBP2NL, CLMB,
LATS2, MICAL2, CNOT12, MYOF, YAP1, TACC2, DST, LRMDA, NPEPPS, AXIN2, MINK1, SPRED1, MAT2A, TRAPPC9, PLXNB2, TCF7L2, EPHA2, AP2A1, MAN1A1, CEMIP, DIAPH1, ATP9A, IFFO2, TNRC18, SLC37A1

Decreased expression (100):
TPT1, HSP90B1, PTMA, HSPA5, NDRG1, MYH14, RPS6, GAPDH, TMSB10, PDIA3, GMDS, FTL, RPS27A, EXT1, FRY, RAD21, RPLP1, RPS24, RPS8, UBC, INTS6, RPL23, KRT20, GARS1, ZSWIM6,
SQSTM1, CANX, AGAP1, AGR2, HNRNPA2B1, GOLGA4, PDIA4, EPS8, FNDC3B, RPL34, LAMA4, SCD, RPS19, CD55, CTNNA1, RPLP2, GFPT1, RPS3, JUN, HSP90AB1, ARL6IP1, ACTN4, EGR1, RPL35A, GNAS,
RPS13, RPS25, KDM3A, RPL9, RPS11, RPS16, ANXA2, EIF1, S100A6, NF1, RTN3, HSPD1, DNAJC3, ASNS, TAF1D, RAB7A, ANKHD1, RPL12, RPLP0, DIAPH2, RPS5, HM13, LYZ, RBM39, ERN1,
RPL27A, ADARB1, TOP1, PTPRK, CCSER1, AREG, ANKRD12, TJP1, IARS1, RPS12, PABPC1, SEC31A, TES, RAB1A, TMEM65, PTK2, TMTC2, CD2AP, NUFIP2, SLC7A11, TNFRSF10B, S100A10, RPL28, SLC38A2, ATXN1

Set: Gallic acid_HT-29
Gallic acid perturbation in HT-29 cell line (Tahoe Therapeutics)
